LJP005 MDAMB231 24H-PD-0325901-0.37
Homo sapiens, Enrichr library LINCS L1000 Chem Pert

Set type: genes differentially expressed after treatment with a drug or compound
Resource: https://clue.io/

Up-regulated or higher (67):
- ABLIM1 (actin binding LIM protein 1)
- ACTA2 (actin alpha 2, smooth muscle)
- ADAMTS1 (ADAM metallopeptidase with thrombospondin type 1 motif 1)
- ALDH1A1 (aldehyde dehydrogenase 1 family member A1)
- ARID5B (AT-rich interaction domain 5B)
- BAMBI (BMP and activin membrane bound inhibitor)
- BEX3 (brain expressed X-linked 3)
- BLVRB (biliverdin reductase B)
- BTG2 (BTG anti-proliferation factor 2)
- CDKN1C (cyclin dependent kinase inhibitor 1C)
- CLU (clusterin)
- COL18A1 (collagen type XVIII alpha 1 chain)
- CUX1 (cut like homeobox 1)
- CXCL2 (C-X-C motif chemokine ligand 2)
- DAB2 (DAB adaptor protein 2)
- DHRS3 (dehydrogenase/reductase 3)
- DMD (dystrophin)
- EFEMP1 (EGF-like fibulin extracellular matrix protein 1)
- EGFL6 (EGF like domain multiple 6)
- EPAS1 (endothelial PAS domain protein 1)
- FBN2 (fibrillin 2)
- FYN (FYN proto-oncogene, Src family tyrosine kinase)
- GPRC5B (G protein-coupled receptor class C group 5 member B)
- HBB (hemoglobin subunit beta)
- HMG20B (high mobility group 20B)
- HSPB8 (heat shock protein family B (small) member 8)
- ICAM1 (intercellular adhesion molecule 1)
- IGFBP3 (insulin like growth factor binding protein 3)
- LBH (LBH regulator of Wnt signaling pathway)
- LCN2 (lipocalin 2)
- LMCD1 (LIM and cysteine rich domains 1)
- LOC100505650
- ME1 (malic enzyme 1)
- MUC1 (mucin 1, cell surface associated)
- MYL9 (myosin light chain 9)
- MYLK (myosin light chain kinase)
- NEFM (neurofilament medium chain)
- NNMT (nicotinamide N-methyltransferase)
- NTS (neurotensin)
- NUPR1 (nuclear protein 1, transcriptional regulator)
- NXN (nucleoredoxin)
- OLFML3 (olfactomedin like 3)
- ORAI3 (ORAI calcium release-activated calcium modulator 3)
- OXTR (oxytocin receptor)
- PDLIM1 (PDZ and LIM domain 1)
- PDZK1 (PDZ domain containing 1)
- PROS1 (protein S)
- PXDN (peroxidasin)
- QPRT (quinolinate phosphoribosyltransferase)
- RHOB (ras homolog family member B)
- RHOQ (ras homolog family member Q)
- SC5D (sterol-C5-desaturase)
- SELL (selectin L)
- SNAP25 (synaptosome associated protein 25)
- SPON2 (spondin 2)
- ST6GAL1 (ST6 beta-galactoside alpha-2,6-sialyltransferase 1)
- STON1 (stonin 1)
- SYNPO (synaptopodin)
- TGFBR3 (transforming growth factor beta receptor 3)
- TNS1 (tensin 1)
- TPD52L1 (TPD52 like 1)
- TPM2 (tropomyosin 2)
- TTC39A (tetratricopeptide repeat domain 39A)
- UCP2 (uncoupling protein 2)
- VWF (von Willebrand factor)
- WFDC2 (WAP four-disulfide core domain 2)
- YPEL5 (yippee like 5)

Down-regulated or lower (41):
SPRY4 CALML5 DUSP4 MAD2L1 RANBP1 MELK ZWINT SATB2 GGH NT5E RRM2 NUP85 TMEM158 CDC20 CSE1L DTL TRIP13 IL13RA2 TGFA DPYSL2 MYBL1 CDC42 CKLF SERPINE2 FOXG1
MAP4K4 MCM4 PHLDA1 UBE2S SLC20A1 GINS2 FEN1 FOSL1 IRAK3 UBE2E3 SH2B3 DUSP6 SPRY2 CALM1 KRT81 CCND1
